# CPC006 SW620 6H-manumycin a-10.0

Organism: Homo sapiens
Source: Enrichr library LINCS L1000 Chem Pert
Set type: genes differentially expressed after treatment with a drug or compound
Resource: https://clue.io/

Up-regulated or higher (63):
NPR2, ANK2, PPFIBP2, MTMR7, IFI44L, NR0B2, AGO2, CMPK1, NR0B1, P4HA2, NR4A2, MAGOHB, ASRGL1, PRCP, CCKAR, KCND3, ZNRF4, ZNF83, ATP6V0A1, CCND2, PTMA, EHMT1, C11orf71, PPIA, PPWD1,
AASS, HUS1, IGF1R, POLR1HASP, CCNB1, MT1G, ATXN10, IQCH, ARG1, CPNE3, ABR, NCR3, TAF1A, ZZEF1, KDM5B, PTK2B, ZNF84, DICER1, MAP2K2, MEIS3P1, DKFZP434A062, MPP3, ODR4, NPHP4, EI24,
ATP5MJ, CCL5, CRBN, KBTBD11, H2BC8, FBXO24, ZKSCAN4, ZP2, ZNF839, NBR1, CCDC59, GNG5, MRPS16

Down-regulated or lower (37):
- DNAL4 (dynein axonemal light chain 4)
- NALF2 (NALCN channel auxiliary factor 2)
- CALML4 (calmodulin like 4)
- TLK2 (tousled like kinase 2)
- RAB21 (RAB21, member RAS oncogene family)
- ABCG1 (ATP binding cassette subfamily G member 1)
- OR2W1 (olfactory receptor family 2 subfamily W member 1)
- ATXN7L1 (ataxin 7 like 1)
- ASMTL (acetylserotonin O-methyltransferase like)
- EML3 (EMAP like 3)
- QTGAL (queuosine-tRNA galactosyltransferase)
- NRG1 (neuregulin 1)
- NGRN (neugrin, neurite outgrowth associated)
- CLDN7 (claudin 7)
- ARHGAP25 (Rho GTPase activating protein 25)
- BAD (BCL2 associated agonist of cell death)
- DNAJC12 (DnaJ heat shock protein family (Hsp40) member C12)
- BMP3 (bone morphogenetic protein 3)
- NRF1 (nuclear respiratory factor 1)
- ERN1 (endoplasmic reticulum to nucleus signaling 1)
- PTK2 (protein tyrosine kinase 2)
- CUL5 (cullin 5)
- CEBPE (CCAAT enhancer binding protein epsilon)
- KIF14 (kinesin family member 14)
- ADH7 (alcohol dehydrogenase 7 (class IV), mu or sigma polypeptide)
- AQP1 (aquaporin 1 (Colton blood group))
- CUL3 (cullin 3)
- FKBP4 (FKBP prolyl isomerase 4)
- CALCB (calcitonin related polypeptide beta)
- HSD17B12 (hydroxysteroid 17-beta dehydrogenase 12)
- DNAJB1 (DnaJ heat shock protein family (Hsp40) member B1)
- AKIRIN2-AS1
- SH3BP5 (SH3 domain binding protein 5)
- DEPDC5 (DEP domain containing 5, GATOR1 subcomplex subunit)
- CCDC93 (CCC complex scaffolding subunit CCDC93)
- AKR1A1 (aldo-keto reductase family 1 member A1)
- LOC644450
